BRD-K16940042_-666_PC3_24.0_h_10.0_um
Homo sapiens, Harmonizome dataset LINCS L1000 CMAP Signatures of Differentially Expressed Genes for Small Molecules

Set type: small molecule perturbation
Association: gene-small molecule associations by differential expression of gene following small molecule perturbation
Measurement: gene expression by L1000 assay

Increased expression (25):
- 1060P11.3
- ACADVL (acyl-CoA dehydrogenase very long chain)
- BAMBI (BMP and activin membrane bound inhibitor)
- CDKN1A (cyclin dependent kinase inhibitor 1A)
- CPA3 (carboxypeptidase A3)
- DKK3 (dickkopf Wnt signaling pathway inhibitor 3)
- DLK1 (delta like non-canonical Notch ligand 1)
- DPT (dermatopontin)
- DUSP1 (dual specificity phosphatase 1)
- ETV5 (ETS variant transcription factor 5)
- GJA1 (gap junction protein alpha 1)
- GPM6B (glycoprotein M6B)
- LCN2 (lipocalin 2)
- MAP1B (microtubule associated protein 1B)
- MATN2 (matrilin 2)
- OLFM4 (olfactomedin 4)
- PFKFB3 (6-phosphofructo-2-kinase/fructose-2,6-biphosphatase 3)
- SCGB2A1 (secretoglobin family 2A member 1)
- SFN (stratifin)
- TMEM45A (transmembrane protein 45A)
- TOR1A (torsin family 1 member A)
- TOX3 (TOX high mobility group box family member 3)
- TSPAN13 (tetraspanin 13)
- TUBB2A (tubulin beta 2A class IIa)
- WLS (Wnt ligand secretion mediator)

Decreased expression (15):
- SCD (stearoyl-CoA desaturase)
- MCTP2 (multiple C2 and transmembrane domain containing 2)
- SLC27A2 (solute carrier family 27 member 2)
- IGFBP6 (insulin like growth factor binding protein 6)
- CXCL12 (C-X-C motif chemokine ligand 12)
- TSPAN4 (tetraspanin 4)
- BACE2 (beta-secretase 2)
- MAGEA3 (MAGE family member A3)
- ANP32A (acidic nuclear phosphoprotein 32 family member A)
- SPARC (secreted protein acidic and cysteine rich)
- FABP7 (fatty acid binding protein 7)
- PPARG (peroxisome proliferator activated receptor gamma)
- FXYD5 (FXYD domain containing ion transport regulator 5)
- KDM5D (lysine demethylase 5D)
- IGFBP3 (insulin like growth factor binding protein 3)
